Organism: Homo sapiens
Source: ChEA3 benchmark signatures
Content: genes that go up after a single transcription factor is knocked out, knocked down or overexpressed (GEO study)

Genes (264):
MT-CO2 TFG ARHGAP18 DNAH2 MBOAT7 CD63 CRIM1 PHTF2 S100A11 PTGES PTPRS ATP6V0E1 LYPD6B LY6E GNS SH3BGRL MTCO1P12 ARCN1 UBB THBS1 MBNL2 SDC2 DPP4 TEX2 ENAH
TSPAN14 MGST1 MT-CO1 EGFR XPOT SGK1 ATP1A1 PAPPA IL17RD NOMO1 FN1 PDLIM5 MT-ND5 TPBG PHLDB2 HHIP CSRP1 FLNB ITGA6 PLEKHA7 EBNA1BP2 GANAB LRRK1 C1QBP SCG2
NOTCH2 TGOLN2 IER3 FNDC3B MMP12 SYNE1 SLC7A11 SSR1 TAX1BP1 LGALS3BP HSP90B1 MT-CO3 PYGL SLC44A2 ATP2C1 RHOBTB3 HLA-A MACF1 ATP6AP1 HSPH1 GALNT5 UBASH3B MYADM MATN2 ACTR2
ITGA2 CDCP1 AGR2 CRISPLD2 ANXA1 MT-ATP6 EFEMP1 CDC50A MT-ND4 NAV1 ATP1B1 NFE2L1 CD44 DDAH1 GULP1 VLDLR RGS4 ADARB1 GRAMD1B IGF2R NUDT4 RHOJ HLA-C NOMO2 ITPRID2
LAMC1 AHNAK2 MT-ND1 HYOU1 ADAM8 SPAG9 PKM AASS FAM107B LDLR CCN1 TMSB4X GSTM3 NUP210 RNF182 MYO1E TGM2 GATA3 SERPINE1 ELOVL5 TSPAN13 L1CAM ADGRG6 SCGB1D1 HLA-B
COLGALT1 TACSTD2 DUSP6 KIAA1217 GRAMD2B KRT19 SLCO2A1 ADAMTS1 ABCG2 MCAM NQO1 CYBRD1 PVR DDX10 ZDHHC9 COL5A1 RGS5 CREG1 PLAT SDC3 ADAM19 P4HB PLOD1 NPC2 MELTF
CANX PAK2 SLC44A1 S100A10 COL12A1 BHLHE40 MYO18A ITSN1 PLCG1 CRTAP SORT1 GNPTAB SLC17A5 NAMPT LAMA5 CDK17 TAPBP PLOD2 MYLK IBTK PARM1 CHRDL1 SH3KBP1 SLC22A5 ATP13A3
IFITM3 DPYD HSP90AB1 TMC5 JAK1 OSTC CUL4B SACK1A APP TLE1 ITGA3 MT-ND4L KRT18 SYTL4 NEK7 MTATP6P1 TXNRD1 MT-CYB CTPS1 RAD21 INPPL1 GLRX TMED9 EIF5A2 AGRN
HSPA5 IFIT2 PRND CALM2 PFKP DSG2 MYBL2 ANKRD50 SLC3A2 MLEC NDUFC2 ALCAM PDIA3 MAOA OTUD1 BCAP31 FURIN GPRC5A MTRNR2L1 CAP1 SLC5A3 B2M HEATR5A NBPF14 ARL6IP5
TIMP1 MTRNR2L8 PTPN3 FTH1 DAG1 MT-ND6 SQSTM1 S100A4 MTRNR2L12 CD59 TXNDC5 EPHX1 THSD4 PDIA4 CALR ABCA1 AKR1B1 TLR4 PDE4DIP FAM20B KRT8 SLC39A7 APLP2 ANKRD52 BSG
DKK1 MBTPS1 RPN2 LIMA1 PTX3 FTL OAT PTGS2 TFPI2 SLC25A30 CBL ITM2B MT-ATP8 BST2

Experiment: GATA3 OE MDAMB231 HUMAN GSE72141 RNASEQ UP
